Darolutamide_NCI-H2122
Homo sapiens, Harmonizome dataset Tahoe Therapeutics Tahoe 100M Perturbation Atlas

Darolutamide perturbation in NCI-H2122 cell line (Tahoe Therapeutics)

Set type: drug perturbation
Association: gene-drug perturbation associations by differential expression of gene following drug perturbation
Measurement: gene expression by RNA-seq

Increased expression (100):
VIM, TMSB10, PTMA, STC1, AKAP12, HSP90AA1, TPT1, GAPDH, PRRC2C, MT2A, EZR, PABPC1, HSP90B1, ITGB1, TIMP3, LOC112694756, ERO1A, CANX, RPL12, TRIO, DSCAM, FTH1, RPL35A, VCL, TPM4,
IGFBP3, NDRG1, INHBA, ADAMTS6, PPFIBP1, RPS8, CDH13, NOP58, HLA-B, CRIM1, FNDC3B, PCBP2, PTK2, RACK1, PGK1, HNRNPR, ASPH, HDLBP, NAMPT, YWHAZ, NFAT5, LOXL2, TOP1, TTC3, RABGEF1,
SEC31A, BPTF, SLC2A3, EIF1, USP34, HSPA5, P4HB, TPR, PRKCA, GARS1, UACA, ELL2, ERRFI1, B2M, HSP90AB1, ITCH, CD44, SQSTM1, SPARC, PTP4A2, EMP1, SRP54, RAI1, SBF2, ESYT2,
EIF3A, WWTR1, CLTC, CALU, PSD3, KHDRBS1, ETNK1, EFNA5, ACTG1, BIRC6, UBR5, RPS13, PTPN12, EIF5B, ERC2, FN1, ASH1L, LMNA, CD55, CAP1, CHD1, NT5C2, DDX1, RAB8B, EEF1A1

Decreased expression (100):
ROBO2, IGF2, FHIP1A, PPP1R2, GRB10, ELF2, MDM2, SAMD4A, MINDY2, UBE2G1, FBXW7, BRWD1, EPB41L5, ZNF292, NUP98, LCORL, MAGI3, GLS2, TNIP1, ZFR, JMJD1C, PDE10A, SERPINA1, DTNA, NAV2,
CDK19, ANKRD10, VPS13A, C3, CFDP1, OGA, DENND1A, PARP4, UBE2H, USP9X, CNNM2, GNAQ, CEMIP, RAB10, ZNF638, ATOSA, RBM25, PERP, ARL15, TRIM56, CAMTA1, PTEN, PPP6R3, CNKSR3, CHD7,
AGO3, HIPK3, HP1BP3, MMAB, SLK, SPAG9, SLC25A36, CPE, TNKS2, AHNAK, PDPK1, NPTN, ILRUN, CHD6, HIF1A, MED13, KLC1, ZDHHC20, TNKS, LSAMP, SOD2, EIF4G2, HELZ, TNFAIP8, NFKB1,
MAP4, TENT2, NGLY1, SNX9, PAPOLA, STAT3, PEAK1, SPATS2L, MCTP1, TRA2A, TBC1D5, TCF7L2, PPP2CB, ROBO1, WAC, TNFRSF10B, DCAF6, NR3C1, NAP1L4, PPP1R12A, LAMB3, MAP4K3, SMC5, RUNX1, ABCG1
